Organism: Rattus norvegicus
Source: Enrichr library DrugMatrix
Set type: genes differentially expressed in rat or human cells and tissues after a compound
Resource: https://ntp.niehs.nih.gov/drugmatrix/

Up-regulated or higher (318):
Abcb6, Acta1, Adss2, Alad, Alas2, Alox15, Als2cl, Amfr, Anp32a, Ap2m1, Ap3b1, Apoo, Arhgap18, Arhgap21, Arhgdib, Arl4a, Arrb2, Atg12, Atp5mf, Atp5pb, Atp6ap2, Atp6v0b, Avpr2, Bach1, Bcas2,
Bpgm, C17h6orf62-ps1, C1qbp, Casp2, Cavin2, Ccna2, Ccnk, Ccnl1, Cd36, Cd47, Cd53, Cdc25b, Cdc42, Cdca8, Cdk11bl1, Cdkn2c, Cdr2, Cep85, Chst12, Chtop, Cisd1, Cltc, Cmpk2, Cnppd1, Cog2,
Col1a1, Cotl1, Cox18, Cox5a, Coxfa4l3, Cr1l, Ctsh, Cyp51, Dek, Derl1, Dhrs11, Dlgap5, Dot1l, Dstn, Dut, Dync1i2, Dynll1, Eef1b2, Eef1e1, Egfl8, Eif4e2, Eif5b-ps1, Eln, Emb, Emc3,
Ermard, F5, Faap24, Fam111a, Fam117a, Fam120a, Fam174a, Fam76a, Fancd2, Fbxo9, Fcnb, Fech, Fen1, Fgl2, Fhl1, Flna, Fnbp4, Gabarap, Gadd45a, Gata1, Gclm, Ghdc, Git2, Glod5, Gmfg,
Gpsm3, Gripap1, Gsr, Gstp1, Gtpbp2, Guk1, Gusb, Gypc, H1f0, Hadhb, Haus4, Hbs1l, Hectd1, Hemgn, HIAT1, Hipk1, Hmbs, Hnrnpa1, Hnrnpm, Hopx, Hp1bp3, Hrg, Hsbp1, Hspa5, Hypk,
Iars1, Ibsp, Idi1, Ifit1, Igfbp5, Inhbe, Ip6k1, Irak1, Irf9, Itm2c, Itpa, Ivns1abp, Jtb, Kcnab1, Kcnn4, Kel, Klc1, Kmt2b, Kmt5a, Kmt5c, Lars1, Ldha, Lgals1, Lgals3bp, Lig1,
Lig4, Llph-ps1, LOC100912041, LOC120102456, Lrpap1, Ltn1, Luc7l2, Lypla2, Lyz2, Map4k2, Marf1, Memo1, Mgat3, Mgp, Mki67, Mknk1, Mmp14, Morc3, Mrfap1, Mrps5, Msl2, Mta2, Mtarc2, Mthfd2, Nap1l1,
Ncaph2, Ndel1, Ndufa3, Nedd4, Nedd4l, Nfe2, Nme1, Nop10, Nptn, Npy, Nudt4, Numb, Orc6, Orm1, Os9, P4hb, Pacc1, Pck2, Pcyt1a, Pdia3, Pdlim1, Pecr, Pgam1, Pgm2l1, Pih1d1,
Pklr, Plcl2, Sag, Pmpca, Pole, Pon2, Ppp3ca, Prdx2, Prelid1, Prpf39, Prph, Prps1, Prr13, Prr14, Psmc1, Psmd2, Ptpa, Ptpro, Pts, Rab6a, Rack1, Ran, Rb1, Rbm18, Rbm39,
Rbpms2, Rec114, Resf1, Rfc3, RGD1561181, RGD1564906, Rmnd5a, Rnf10, Rock2, Rpl23, Rpl29, Rpl32, Rpl35a, Rps17, Rps20, Rps3a, Rps5, Rps7-ps20, Rps8, Rpsa, Rraga, Rrm1, RT1-DMa, Scamp2, Scn4a,
Sdcbp, Sdhd, Shisa5, Sike1, Slc16a1, Sltm, Snrpel1, Snx5, Sod1, Son, Spag9, Spcs3, Spns1, Sppl3, Sptbn1, Srgn, Srsf11, St3gal5, Stk10, Stmp1, Stradb, Tacr1, Tagln2, Taldo1, Tap1,
Tcp1, Tcp11l2, Tfrc, Tln1, Tmcc2, Tmed10, Tmed9, Tmem50a, Tpm2, Tpm4, Tpt1, Trak2, Ttn, Ttyh3, Txn1, Txnip, Tyms, Tyrobp, Ube2b, Ube2f, Ube2r2, Ubqln4, Ucp2, Ufsp2, Uqcrh,
Urah, Urod, Usp14, Usp33, Utp3, Vdac3, Vim, Vwf, Wdr1, Wdr13, Xpo7, Ybx1, Ybx3, Ypel4, Zc3h15-ps3, Zfand6, Zfp386, Zfx

Down-regulated or lower (282):
Sh3bgrl3, Sert1, Mybl2, Nudt16l1, Hmgn1, C1qc, Ubl4a, Septin9, Arhgap11a, Rpl12, Mpp1, Prg2, Rps15, Nucks1, Pgls, Tor1aip1, Psmb4, Rpl10, Dennd5a, Trim27, Cnp, Bcl7c, Tuba1b, Rnasel, Arpc1a,
Carhsp1, Hdac1, Tmem176a, Cbfb, Msrb1, Jchain, Hmox1, Hck, Eif4a1, Anapc11, Cyb561a3, Arf5, Psmc4, Vsir, Bnip2, Myh9, Dusp11, Rfc2, Dnase1l3, Ifrd2, Syk, Selenop, Scoc, Arl5c, Ca2,
Psmc5, Myo9b, Pglyrp1, Tsc22d4, Ttc1, Lrg1, Mrpl43, Kifc1, Ccl6, Mvd, Phb2, Bst1, Brpf1, Etf1, Dync1li2, Atp5f1d, Larp4b, Chd4, Sec23b, Zfp36l1, Nup210, Rpia, Tmem14c, Trim28, Cd37,
Actl6a, Wnk1, Sfpq, Use1, Npm1, Tpcn1, Emc10, Nop53, Tnpo3, Serf2, Pabir1, Marcks, Rsad2, Prpsap2, Gnb1, Rpl39, Sf3a1, Nfe2l2, Bud31, Prdx4, Apeh, Bloc1s2, Lamp1, Ndufb11, Adora3,
Sub1, Hspe1, Rab11a, Wbp1l, Rcn3, Anxa1, Stmn1, Stat3, Pcbp1, Grk2, Fbxw11, Acta2, Skap2, Plac8, Eif2s1, Mrps23, Eif3g, Trappc4, Ptprj, Nlgn2, Ccng1, Cd2bp2, Ddx54, B3GNT1, Glcci1,
Cggbp1, Calm3, Rps10, Serp1, Imp3, Hdac6, Ypel3, RGD1563521, Sdf4, C1qa, Coro1b, Atp5f1a, LOC366772, Ssr2, Septin1, Siral2, Cxxc5, LOC685548, Ldhal1, Cdk1, Timm13, Selenow, Tprg1l, Lcn2, Btg2,
Adgre5, Mrps12, Cxcl12, Eif5, Smad5, Myadm, Tbca, Polr2i, Cib1, Cenpt, Pkib, Slpi, Kgd4, Efr3a, Sft2d1, Psma1, Msh2, Hmga2, Stk38, Wdr83os, Tardbp, Lyar, Cd74, Mmp9, Fth1,
Ciao2a, Mepce, Fbl, Dohh, Isca1, Lamtor4, Prkd3, Psmb3, Adprs, Rfx7, Plbd1, Rps11, Gjd2, Cln6, Gda, Unc93b1, Rps19, Psmb10, Rnf7, Khk, Cdh1, Lamtor2, Hprt1, Larp7, Pgrmc2,
Ctsf, Spop, Akr1a1, Cmtm7, Cfl1, Dctpp1, Acyp1, Cops6, Rpl6, Samm50, Creg1, Bola1, Wdr18, Smim7, Alas1, Ndufb8, Vdac2, Fkbp11, C1qb, Uba2, Mrpl15, S100a4, Arf4, Ptpn18, Rnaset2,
Zeb1, Hp, Cox7a2l, Ywhah, Rnps1, Wbp2, Psmb7, Limd2, Ptp4a3, Ngdn, Cstb, Park7, Hk1, Rps6, Psmc2, Exosc7, Hspa8, Sdf2l1, Mkrn1, Atp5mc3, Mrpl45, Clic2, Lyl1, RT1-Da, Ptpn6,
Atp5mc1, Gpcpd1, Arap1, Trir, Fundc1, Nkg7, Nap1l4, Mpnd, Tubb5, Snrpb, Lsm5, Eef2, Popdc2, Tubb4b, Bsg, Csde1, Psma4, Dnajc9, Gdi2, Srsf5, Maf1, Psme2, Fcna, Vps51, Zbtb7a,
Slc40a1, Nipsnap1, Psma5, Arl6ip5, Dnpep, Mxd4, Arrdc1

Gene list: Teicoplanin-41 mg/kg in Saline-Rat-Bone marrow-1d
